BRD-K06750613_-666_MCF7_6.0_h_10.0_um
Homo sapiens, Harmonizome dataset LINCS L1000 CMAP Signatures of Differentially Expressed Genes for Small Molecules

Set type: small molecule perturbation
Association: gene-small molecule associations by differential expression of gene following small molecule perturbation
Measurement: gene expression by L1000 assay

Increased expression (99):
ALB, HBP1, ARHGAP29, TF, FNTA, FOXO3, SYNM, WDR45, NT5E, LUM, SERPINA3, DDIT4, DEPP1, IER3, TSC22D3, SLC38A2, APOH, SAT1, YPEL5, TRIM2, 1060P11.3, HNMT, CFD, TUBB2B, MXI1,
IL1R1, PLCB4, SPATA20, H3C10, TPD52, IPO13, TGFBI, CRABP1, RTN2, TM4SF1, S100P, HES1, SELENOP, H2AC25, DBT, MT1E, CLIC4, GPM6B, MYC, RNMT, FN1, CLC, FCGBP, PNRC1, GLUL,
PLOD2, PRAME, CDK19, MT1M, TXNIP, BNIP3L, H2BC4, MT1F, AKR1C3, APOBEC3B, TMT1A, KCNMA1, MT1G, MT2A, PTPRO, QPCT, PDE4C, DARS1, TFPI, LDOC1, H2BC5, CRIP1, GABRP, NDRG1, SNHG32,
TXNL4B, MT1X, H2AC6, ANXA4, RFX5, CCNG2, BTG1, ADD3, PNMA2, H2BC21, STC2, H2BC12L, GCH1, VEGFA, MT1HL1, ANKRD10, SLC38A1, H2BC12, H1-2, KCNJ2, MT1H, GADD45B, KDM3A, FGG

Decreased expression (42):
ADCY7, AK1, AKAP12, APP, ARF1, ARHGEF6, C2CD2, CCND2, CD58, ECD, FBLN5, GALE, GAS2L1, GLIPR1, GTF2A2, HMGCS2, ID3, KIF14, KRT17, LPL, MALL, MAT2A, NAV3, NFATC3, NPR3,
NR2F1, NUP98, PAICS, PCDH7, PPP2R1B, RHOBTB3, RPS6KA1, S100A2, SFN, SFRP4, SLC1A3, SRP72, TRAC, TSPAN8, UBE2S, WFS1, ZWILCH
